Genes Up-Regulated In HttQ74 Changed Genes After 5 D Of Induction In PC12 Cells GSE10581
Homo sapiens, Enrichr library HDSigDB Human 2021

Study: GSE10581
Set type: gene signatures collected for Huntington's disease research
Resource: https://www.hdinhd.org/

Genes (75):
AJUBA ATRNL1 BAG2 C9 CCL2 CLN6 CPOX CX3CL1 DIO1 DSP GADD45A GCLC GMPR GPHA2 GPX8 GRIA2 HADH HOXA11 HOXB5 HSPB6 HTRA4 IFI44L IGF2 IGFBP6 JAKMIP2
JUN KCND3 KCNK1 KLHDC8B KLHL42 LAD1 LDHB LTB MCUB MFGE8 MGMT MGST3 MT3 MYL9 NEFM NEXN NME3 NNMT NPPB NQO1 OGN OLFML3 OSGIN1 PEX5L PIR
PLCL1 PPP2R2B REC8 RERG RGS2 RRAD SERPINB6 SGK1 SH3BGR SLC9B1 SMOX SNCG STARD3NL TAPBPL TLE4 TMEM43 TMEM74 TNNC2 TPBG TRIM54 UBA3 UBC VGLL4 WFDC1 ZFAND2A
